# BB-20-UU03_1uM

Organism: Homo sapiens
Source: Harmonizome dataset NIBR DRUG-seq U2OS MoA Box Gene Expression Profiles
Set type: drug perturbation
Association: gene-drug perturbation associations by differential expression of gene following drug perturbation
Measurement: gene expression by RNA-seq

Dose=1uM, Myxothiazol, cytochrome c reductase;Electron Transport Chain Inhibitors targeting UQCRC1 (Novartis, 10972974)

Increased expression (285):
PHLDA2 S100A6 RNASEH2C MDK LAGE3 CCDC85B DCXR FRG2 ISG15 GSTP1 TIMP1 FTL GAST JPT1 TUBB2A POLR2L GPX1 SPTAN1 TUBA4A PPDPF GPNMB TSTD1 TMSB10 TROAP ELOB
LARP6 RPL28 RPS2 COTL1 NXF1 GAPDH FDXR OAZ1 SMIM29 RPS4X CNFN INSL4 EIF4A3 HLA-E C19orf33 RPS15 NENF EGFL7 LCE1E CDPF1 SERP1 GDF15 AVPI1 LRATD1 SLC25A39
CYP4F2 PDLIM7 JUND OST4 DENND10 RPLP2 BOLA2B ACSS2 MT1X CCN2 PNPLA2 CREB5 HSPB1 KRTAP2-3 S100A2 MAGED2 NDUFAF3 HLA-A SERPINE1 IFI27L2 HCFC1R1 DYNLL2 NME1-NME2 SAC3D1 DDTL
PGF MICA MARCKSL1 FAM117A MYL6 C5orf46 TREX1 TENT5C CRTAC1 IRAK1 BDH1 THEM4 RNASEH2A NECTIN4 HES6 BBC3 ADRM1 CAMK2N1 RNF39 PRDX1 RHOB RPS19 TP53I3 PLK3 TMEM147
SNRPD2 NDUFA2 IFI30 MAFA UBA52 SLC6A8 FST BCL7C RPP25L SIPA1L3 TMEM255A NOP56 HOXD1 ECH1 BEX2 CHRNB2 CTTN SQSTM1 NBEAL1 MZT2A SLC33A2 NDUFA13 DGAT1 VSTM1 TK1
FOLR3 FAM89B RPL12 RPLP1 SPANXB1 MEA1 SH3D19 RGS16 ATP5IF1 CLTB PFDN5 C22orf39 SERTAD1 RTL8C ROMO1 MAFK GALR2 TNFSF9 CEBPA MYL12A RBM38 NIPAL1 NDST2 ERGIC3 NXN
GSTT2 CIB1 LMNA CBX4 TMEM52 ZNF442 MAFF GRIN2C FAM53C ORMDL2 GALK1 MICALL2 PHPT1 FBXL15 GAL3ST4 QPRT INPP5J VIPR1 LCE1B PRXL2B SOWAHC TMEM205 RPL3 FSCN1 SDC1
FAU UPP1 SLC30A3 ABCC6 KANK3 NDUFA3 SLC38A1 MSX1 NDUFB11 SF3B5 CCDC142 ATP5MC1 CD55 SLAMF9 PPP1R16B SOAT2 CCDC126 HLA-C RPL15 REXO2 PQBP1 ISG20 BLVRB HLA-B SNRNP25
CHAMP1 OLFM1 INHBA SCRN2 GPS2 MAPKBP1 RPP21 CTSV NAXE ARID5A TXNDC17 MOSPD3 HELZ2 LMF2 NME4 PGP CCN5 TUBA1B SEC14L2 CDIP1 NDRG1 NANS PRADC1 RGS3 C8orf82
PRDX5 TMEM107 S100A9 PTK2 FNDC4 G0S2 BIK DAAM2 GPX4 TIMP2 NNMT FASN NADSYN1 UCP2 CCND1 RPL8 SUGCT ATOX1 NKD1 SLC25A4 AURKAIP1 SMOX TMEM158 MKNK2 UBB
C11orf96 RGS2 TAF10 SLC25A21 FAM167A ARL4D FKBP1A HAP1 RTL10 RASGRP2 FGFR3 STX5 SRRT GUK1 PSME2 TAX1BP3 MYL9 CNPY2 ZNF296 DENND2C CCS S100A13 FTH1 MZT2B PTPRN
BRMS1L C1QTNF2 PTMS RTL5 EXOC7 BUB1B-PAK6 LYSMD4 PTRH1 TSPYL2 DUSP5

Decreased expression (408):
PCLO, RUVBL1, ID1, RPL22L1, CDKN3, SKA2, DTYMK, MELK, EFR3A, RAB32, SLC7A11, DNPEP, MRPL58, FRMD5, RAD23A, DHRS2, GATB, XPO1, DUS2, HADH, CMSS1, UBE2V2, KPNB1, APEX1, TUBB,
BABAM2, NCBP1, HSP90AB1, NRDC, XPC, THG1L, DYNLT1, NFIB, MCM6, IMPA2, SMC4, PSMD7, MTHFD1, STAMBP, VPS39, RTCB, TIMMDC1, CDC42BPA, MCM3, NSMCE1, LAMTOR1, POLA2, SHC1, DHX15, C15orf61,
NUP98, AFG3L2, GNB1, SNRPA, UBE2R2, COX15, AP3D1, PPP1R10, RXYLT1, PKP4, SF3B3, EIF4EBP2, HNRNPK, HMGCL, GGA3, SERBP1, TRA2B, UBAP1, TTF2, LIAS, KHDRBS1, UACA, PPP1CC, ANAPC7, CFDP1,
LNP1, DGCR2, XPNPEP3, SMIM19, EBNA1BP2, TBC1D7, TCF25, FARSB, GNB1L, KTN1, TPM1, DARS2, LRPPRC, DNAJC11, DNAJC1, CCT3, PTGES3, UBOX5, EIF2S1, NUDCD1, ZNF76, MCU, RBM3, RNF187, SNRPG,
MAB21L4, C16orf95, MAPRE1, HNRNPD, ZMIZ1, ANP32B, ADNP, CDC123, PFDN1, GLI3, SRR, PTCD3, COG5, GPC6, TENM3, NDUFB3, TAF15, PLCXD1, NSMCE2, HOXA7, CCT5, C9orf85, CHD4, CHORDC1, TSPAN3,
EXOSC7, PGM1, CDCA4, HENMT1, ALKBH3, LSM14A, CIRBP, NPM1, RERG, ORC4, PET117, MAGOHB, PARD3, NUCKS1, MAP2K5, DEPDC1, COQ5, DCAF6, NONO, PSMA2, HEMK1, FCF1, IDE, CDK14, MRPL14,
PBK, LRR1, HINT2, NF2, DGUOK, TCF12, PHF14, PSMD14, XRCC6, RFT1, XRCC5, WDR4, WNT5B, CLNS1A, RHOBTB3, HPS4, RAB33B, CCNB1, SEPTIN2, TMEM106B, CHURC1, MTREX, BIRC5, PMEPA1, ASF1A,
TENM2, EDIL3, KIF4A, SDF2, IPO9, HSPA8, HNRNPA2B1, TPX2, CKS1B, NUF2, TANC2, NADK2, PRKD1, ZMYM4, IL31RA, ARHGAP11A, GPHN, SRGAP2, R3HCC1L, SRSF2, MYOM2, PRIMPOL, HSPA4, MROH6, FARS2,
NAP1L1, TIMM8B, CTDSPL, VPS45, CHMP4B, MCTS1, PIF1, DPEP2, SRSF5, TIMM9, RUFY1, PSMB5, MAGED1, ACTR2, CNKSR3, PSMD3, CPNE1, MRPL33, ORC5, ENDOV, CBY1, CCT6A, TMEM203, APOLD1, SAP30L,
CPT2, DUT, OCIAD1, GIGYF2, ARL6IP6, MICOS10, TUBGCP5, TRIP13, RFC4, INTS4, ANXA10, EIF3M, CHURC1-FNTB, SERPINB6, PTPRG, CINP, MCM7, CCT7, SUPT20H, FOCAD, DMAC1, CSNK2A2, DNAJA3, RHNO1, SRD5A3,
MRPL24, CNIH4, KIF5B, BOD1, USP34, MAP3K7, ASCC1, CALM2, CPSF3, MCM8, DLGAP5, MAPK6, PMVK, DYNLL1, NFYC, PSMG2, MRE11, NDUFA6, FAM120B, SEC11A, INPP4B, RNF103-CHMP3, DOCK5, KLHDC2, CCDC25,
CENPE, MAP4, DCUN1D4, SMG9, PDLIM1, STMP1, BCKDHA, PFKP, FUT8, BTF3L4, NDUFA8, SRSF1, NCAPD2, GAR1, SARNP, QSER1, MRPS18B, CASTOR1, ARPIN-AP3S2, MCRS1, GGPS1, PSMB1, AGGF1, MTHFD2, CCNB1IP1,
RPL26L1, KCTD9, TRIO, VANGL1, TOPBP1, MSRB3, SRSF3, UTP23, EIF5, SIK2, KIAA0319L, LTV1, FADD, CSNK1G1, EIF2S2, GMDS, NDUFS4, MPHOSPH6, NCOR2, DYSF, KIF18B, COMMD3-BMI1, ITGB3BP, GLRX3, CSE1L,
DHODH, WDR59, RAP1GDS1, DIAPH3, CLPTM1L, PRPF4, NUP54, RAN, STN1, TRIM16, SDCCAG8, HSPA9, ZXDB, PSMA1, DTD2, CCNI, COG2, EIF2S3, RPL41, PTPN21, CBX3, HDDC2, MRPL20, PRICKLE2, SNTB2,
DERPC, ATXN10, PAPSS1, MRPL45, TMED2, TIGD5, TOMM40, DENR, CAP1, COX17, MRPS33, EWSR1, PSMA4, SPNS1, ACTR3, HNRNPDL, DNAJC8, NEK9, EIF3C, MRFAP1, ILF2, UTRN, GLT8D1, PPP1R8, LRRC37B,
RBMS3, BUB1B, ATP9B, TACC3, GNL3L, SUN2, EIF4E2, TMEM135, DKC1, RABEP1, PRIM1, MORF4L1, CDK5, BNC2, GALNT15, PUM2, TK2, WARS2, CDH2, HINT3, FBXL20, RIDA, ARFGEF2, TGFB2, DHX29,
DHX36, PPIL3, LAMTOR3, TKFC, DRD1, PDLIM2, SPAG9, MTHFD1L

Link: https://pubchem.ncbi.nlm.nih.gov/compound/10972974
